Organism: Homo sapiens
Source: CM4AI KOLF21J CRISPRi Gene Perturbation Atlas, Harmonizome

Up-regulated genes (242):
SERINC4 KCNAB1 TAS2R46 OR6C4 CHCT1 NUDT18 SMIM41 ANKK1 IMPG2 NLGN4X ELAVL4 OTULINL CNTN6 AKR7L ARL14EPL CLEC4G FNTB TCF20 LHFPL5 OR56B2 EDN2 HACD1 LMO1 TP53INP2 FSD2
LAIR1 SPAG7 AMER2 TRAF4 MAMLD1 PARVB SPHKAP PHYHIPL CLEC2A FKBP1C MIA PRDM7 CD248 HLA-DMB KLHL3 HES2 MYO1A APBB3 CRYBA1 WFDC5 PNLDC1 MPEG1 MMP12 CYP26A1 NOD2
BNIP5 SLC16A11 NKTR CD70 GIMAP4 NIPA1 LYG2 MYO5A GNRHR MAP1LC3C FAM177B HSPB6 SMIM43 PRG2 MORN5 HIC1 FASTKD2 SMCHD1 GABRA1 CPN2 ARB2A GRM6 IGSF21 RCSD1 TMIE
TTBK1 HTR6 TSNAXIP1 P4HB TMEM176B LRRC3 H3C13 PHOX2A DBX2 PATE2 KRT26 CD320 CYP17A1 FAM193B SLFN5 AHSG SCRG1 COX4I2 PTPN7 CNGB1 C2orf66 ESR1 KCNA7 TMEM276-ZFTRAF1 OLAH
ASIC4 PTGER1 MAP10 C1orf202 PSTPIP1 ANXA2R CCDC177 PCDHA5 BAAT SFRP5 TBX10 CALHM3 DGAT2L6 PRRX1 SNW1 OOSP4A MYO1G SPARC ADAMTS18 HCLS1 PSMB9 EBF2 DEFB134 GCKR GJA3
SMCO3 LURAP1L TEX101 SLC13A3 SLC5A4 APMAP TEKT2 LRRC56 S100A2 SERPINA11 CCN5 CLRN1 FAM240A ADRA1A SPDYC QNG1 STAB2 TNFRSF19 SOX30 IHO1 BCO2 MESP1 HYCC1 TSPAN32 GFM2
ABCC2 PCDHA11 PIWIL3 DCDC2B NAT2 DND1 TAS2R40 SIRT4 SHISA8 FGF9 FBXL8 KLB CADM2 CLDN1 C1orf146 GGN PAGE4 TFAP2B NPHS2 MEP1B FAM25G SLC6A13 TDRD6 DCAF12L1 ADAM12
MS4A12 ENTPD2 TRIM77 FGF4 ERMN TSSK1B TMEM235 TTLL2 ANKFN1 PTGER4 VMO1 LY6S OLIG1 ADTRP SEZ6L MYL4 BMP3 ZNF385B ZNF503 DNAH14 S100A1 TLR3 MORC1 NCAPG2 SGCZ
BHLHE40 PIRT LRRTM2 TATDN1 TMEM238L PRR4 CARD8 NLRP5 KCND3 KAT7 EVPLL EXO1 NKD2 ADAMTS1 RIN1 CLHC1 VSTM1 FAM237B TMPRSS4 FGD2 ETV3L CDH5 SCEL KCNJ9 ANKLE1
FAM47E C8orf74 OR2F1 PTHLH PCDHB1 PLEK2 CCER2 CAMK2A POTEI MMP10 EML4 RASGRP3 SPAM1 PRSS21 ANKRD62 PPP1R3A MUC1

Silenced gene: CHST1
